# LJP006 MCF10A 24H-AZD-8055-0.37

Organism: Homo sapiens
Source: Enrichr library LINCS L1000 Chem Pert
Set type: genes differentially expressed after treatment with a drug or compound
Resource: https://clue.io/

Up-regulated or higher (133):
ABCC3, ADIRF, AHNAK, ALCAM, AMIGO2, ANXA4, APOD, AREG, ATP2B1, ATP9A, AZGP1, BASP1, BID, BNIP3L, CAMK2N1, CAPN1, CBLB, CCNG2, CD59, CDK19, CDKN1C, CFB, CIRBP, CRIP1, DBN1,
DCN, DNAJB2, DNAJC6, DRAM1, DSP, DUSP1, DUSP4, EFNA1, EGFR, EPHA3, FABP4, FADS3, FAXDC2, FEZ1, FOXD1, FXR1, G0S2, GAS6, GLS, GPRC5A, GSN, GULP1, HBP1, HIGD2A, HMGA2,
IDS, IFITM1, IGBP1, IGFBP3, INHBA, IRS1, ITGA3, ITGAV, ITGB4, ITGB5, ITPR3, JAG1, KDM5B, KRT19, LAMB3, LAMC2, LDOC1, LEPR, LEPROT, LGALS3, LTBP1, LTBP2, LTBP3, LXN, MAFF,
MAGED2, MAP4K4, MET, MGLL, MMP7, MS4A1, MTSS1, MUC1, MYO6, NDRG1, NR3C1, NRIP1, NT5E, OPTN, OSMR, PAPSS2, PHF20, PLAAT3, POLD4, PPL, PRAF2, PSD3, PTGES, PTK2B, RARRES1,
RELN, RNF103, RRAS2, RTL8C, SAT1, SEL1L3, SERPINA3, SFXN3, SH3BGRL, SLC67A1, SMAD3, SOD2, SOX4, SPATA20, SQSTM1, SRPX, STC1, STK39, SYT17, TFPI, TFPI2, TGFBR3, TGM2, TM4SF1, TNIP1,
TPP1, TSC22D3, VAT1, VPS51, VTCN1, WIF1, YPEL5, ZNF277

Down-regulated or lower (142):
EIF4E MCM5 KIF18B AURKA BUB1 PBK LBR PRPF4 IMPA2 TMEM97 CCNC RFC5 LMNB1 MCM3 PARP2 CDK2 PRIM1 RRM2 ITGAE PCLAF RFC2 LAPTM4B RFC3 USP1 PSAT1
TFDP1 CEP55 LRRC59 HMGB1 UNG LIG1 ATAD2 COPS3 POLE2 ESPL1 MCM6 MOCS2 SKP2 GTSE1 MYCBP H2AX CENPN EIF1AX ZWINT FOXM1 GBP1 KPNA2 MAD2L1 SORD NCAPG
MCM2 CSE1L EXO1 TACC3 RFC4 FABP5 DHFR TIPIN GINS3 POLR3K PHGDH CDC45 KRT13 C1QBP LY6D PODXL VRK1 PCNA HSPA14 CDC25A CKS2 UBE2S AURKB TMPO CCNF
ILF2 IDO1 CYCS MELK TPX2 STMN1 DDIT4 TOB1 GINS1 MCM4 PSPH DBF4 S100A2 SRSF3 CDC20 E2F2 MCM10 RACGAP1 VDAC3 KIF20A FGFR3 FEN1 NEMP1 KIF11 CCNA2
POLE3 HMGB2 TFAM TYMS GATM GINS2 H2AZ1 NEK2 MYBL2 PA2G4 GCH1 MKI67 NOP56 CDC7 H4C3 TRMT5 BRCA1 IFI44 EZH2 SMC1A ASF1B PLAC8 SUV39H1 POP5 PLK1
MCM7 CENPU UBR7 BIRC5 CDC6 MCAM EDNRB ASF1A CDK1 ADI1 SUB1 BAG2 UCHL5 PIK3R4 DTL TRIP13 ANP32E
